Organism: Homo sapiens
Source: Harmonizome dataset LINCS L1000 CMAP CRISPR Knockout Consensus Signatures
Set type: gene perturbation
Association: gene-gene associations by differential expression of gene A following perturbation of gene B
Measurement: gene expression by L1000 assay

Increased expression (250):
LTF, LCN2, SVIL, SFRP1, NIBAN1, CXCL12, PDZK1IP1, SNCA, ANO10, SLC15A2, CSTA, NMU, GOLM1, RARRES1, APOBEC3B, RNF144A, NBL1, CD2, CD48, CPVL, PPP3CB, MEIS2, ARMCX1, CCL5, ALOX5,
SELL, NQO1, PDGFC, KDELR3, MXRA7, IKBKE, MDK, MSRB2, CRISP3, KIF20A, CETN2, HBD, G6PD, CYP1B1, GYG1, CEP15, AKR7A2, S100A9, ACP3, PROM1, LYZ, NUSAP1, GYPC, NKX3-1, KRT19,
IFITM3, PEG3, CSRP3, MB, TTC3, TARP, MUC5AC, LY75, EVI2A, DLK1, SLC4A1, MPP1, SMCO4, PRF1, MAMLD1, GZMA, SLC44A4, GZMK, MYH2, AHSP, TMEM158, FHL1, ARID4A, SMARCD3, PHYH,
COCH, ASNS, ARMCX2, VCAN, KYNU, IFT46, MSMB, NIPSNAP2, CADPS2, MMP9, NPY, ANPEP, TACSTD2, GPR65, ALAS2, MYBPC1, MRPL40, NTS, TPK1, PLN, MAGED1, SPART, DEFB1, WFDC2, DHCR7,
CCR5, HACD1, PPP1R1A, IL2RG, RBKS, GNG7, IL10RA, PAK1, TMEM187, COL4A5, BSPRY, OLFML3, GREB1, AKR7A3, DES, PRKCB, IDH2, TCN1, SLC25A11, H1-0, PRPF4, EAPP, STEAP1, BIN2, CST7,
P3H2, S100A8, MYL1, PFN2, COX7A2L, COPZ1, ATP2A1, DMBT1, CD74, MYOZ1, MYL2, DCP2, ARCN1, HMMR, RAD9A, THYN1, ABHD10, TYRO3, ABCC4, RGS10, IDI1, F8, GALNT7, GSDME, RPA2,
RNF167, BAMBI, TSPYL5, SOAT1, TRMT5, COX7A1, MNDA, IDO1, IL2RB, RASGRP1, CD200, ITK, TNNI2, CKM, ACTN2, VEGFC, ARPP19, TTN, OLFM4, ADCY2, CDC20, RANBP1, ALDH3A1, ANXA6, PSIP1,
CYBRD1, NHERF1, HSPB7, SRPRA, ATRAID, CA11, HCP5, KCNJ16, APOBEC3G, PIP4K2A, TFF1, NDN, XYLT1, MGAM, FOSL2, PGD, PKIG, WT1, TADA2A, DEPTOR, JCHAIN, RAB13, PRKAR2B, DBN1, NIPSNAP1,
GSTM3, SIX2, PYGM, COQ2, ADARB1, GZMB, BCL11A, CNN1, PREPL, TFPI2, NDUFB5, MSMO1, PDE4DIP, CCR7, H2AC25, MLPH, SIDT1, CREB3L1, VTCN1, ADI1, GPR171, MACROH2A2, ENO3, STATH, SLC2A4RG,
PYCR1, ACP5, SH3BGR, NME5, PIP4K2B, MAGEA3, GALNT3, CLEC11A, MDFIC, GSAP, LRBA, SLC25A4, KLRB1, MYL11, NDRG3, TNNC2, MYOT, PCYOX1L, EPHB6, RRAGD, COG7, ACAP1, SUSD4, MAT2B, COQ8A

Decreased expression (250):
ACKR3, CXCL14, USP7, IFI27, RBM34, TMEM176B, GAPDH, ITGA6, BRD2, ADM, PCK1, FABP1, MAP7, SWAP70, HSPA2, TPD52, SYBU, SERPINB5, AHNAK2, FNDC3B, MGLL, NDRG1, SLC39A8, EFNA1, AKR1C2,
AOC1, SCGB2A2, MTUS1, LEPROT, LRRFIP1, ANKRD11, GPRC5A, CD93, FBLN2, FTH1, AKR1C1, LGALS4, PELI1, RAPGEF5, EIF6, RGS5, RGCC, TIMP3, NAV2, CALCA, UGT2B4, C4BPA, CD9, DAAM1, CDH1,
BRD4, MMP1, MATN2, CST1, HSPA1A, BMP6, NVL, VWF, XIC, ADIRF, KLF5, NAA15, SLIT2, CARMIL1, TOX3, AUTS2, TUBB2B, NOTCH1, PLCB4, RFTN1, POLG2, GPX2, BMP2, IGF2BP3, CEACAM5,
KRAS, MBL2, NEDD9, PLEKHM1, HEATR1, NEFH, EMP1, CCN2, MCAM, TAC1, MMP3, ALDH8A1, ZNF395, CPB2, LIMCH1, UGT2B17, MET, PCDH17, PON1, CDH17, ISG15, DOCK9, HOXB6, SPINK1, CYP2C8,
NRCAM, PON3, SCGB2A1, MPPED2, CD163, MBD2, CAV1, MMP10, MSN, SCD5, S100P, PTCH1, KLF4, DYNLL1, PUM1, NEFM, EIF5B, CALCB, KRT20, SLC38A1, SLC75A1, FGF9, SMC1A, NCOR2, KIF5B,
MFHAS1, MAFB, SCGB1D2, MYO6, LRP4, SLC30A1, KLF13, STMN2, OXTR, BTG1, SERINC5, MAN2A1, CACNA2D2, RGS16, DDX3X, THSD7A, TXN, LEFTY1, MMP12, RUFY3, CLEC3B, PTHLH, NEAT1, AOPEP, AQP3,
SEC62, KIF1A, COMP, MKNK2, ENOPH1, BAG3, SLCO1B3, ACTN4, WBP4, CDH5, CTSD, CEACAM7, MCM2, TMEM176A, RND3, PNN, EZR, PPP2R2B, SEMA5A, SLC35D1, TNS3, OLFML2A, CRK, INA, RREB1,
ZNF281, PMP2, CHD4, FZD10, KHDRBS3, NFKBIA, KCNK12, CD14, RET, EIF2S3, SLC22A1, TOX, PLAAT3, FZD5, APCS, ITGB4, NBPF10, CHMP2A, SERPINC1, SRSF4, CXADR, ESF1, RRAGC, THBD, GADD45A,
SLC7A11, NDRG4, F9, SLC2A2, RABGAP1, AKIRIN1, ASAP2, NCOA6, DYNC1LI2, LIPG, MYC, RAP2A, BEX1, AFM, EIF5, STC2, PLEKHA1, EPHB2, TBCE, VTN, PAWR, HPR, BGN, MLLT3, PIEZO2,
FAM13A, GBA1LP, ELOVL4, TCIM, TES, AQP1, CNIH4, SPP2, ITPR3, EPS8L2, CDO1, CTSV, NNMT, PTPRB, CYB5A, SFTPB, RBMS1, ARHGDIB, GSE1, AGAP1, SLC17A6, CES3, DDX21, INSR, ADAM10

Gene set: SBK2
SH3 domain binding kinase family member 2 (NCBI Entrez Gene Database, 646643)
Link: https://ncbi.nlm.nih.gov/gene/646643
